Screen: Increased resistance to drug in Mel JuSo, Trametinib|Palbociclib
Species: Homo sapiens
Database: BioGRID ORCS
Description: KO of the hit genes results in increased resistance to a trametinib/palbociclib combination therapy
Cells: Mel JuSo (Melanoma Cell Line)
Setup: Drug Exposure, 21 Days, Trametinib|Palbociclib
Phenotype: response to chemicals
Library: Avana (CRISPRn, knockout, Cas9)
Format: Pool, positive selection
Genes scored: 1052
Analysis: STARS
Hit criterion: Score.2 (p-Value) < 0.05
Study: Hayes TK (2019), PMID 30819666

Hits (72):
- PON2 (paraoxonase 2): STARS Score 5.84
- SST (somatostatin): STARS Score 4.66
- SFT2D2 (SFT2 domain containing 2): STARS Score 4.52
- TAF5L (TATA-box binding protein associated factor 5 like): STARS Score 4.48
- MATCAP1 (microtubule associated tyrosine carboxypeptidase 1): STARS Score 4.31
- FBXO8 (F-box protein 8): STARS Score 4.21
- ORMDL3 (ORMDL sphingolipid biosynthesis regulator 3): STARS Score 4.18
- FNDC3A (fibronectin type III domain containing 3A): STARS Score 4.06
- EGR2 (early growth response 2): STARS Score 3.95
- HIF1A (hypoxia inducible factor 1 subunit alpha): STARS Score 3.83
- ZDHHC13 (zDHHC palmitoyltransferase 13): STARS Score 3.78
- OR8K3 (olfactory receptor family 8 subfamily K member 3 (gene/pseudogene)): STARS Score 3.71
- GPR25 (G protein-coupled receptor 25): STARS Score 3.68
- LRRC74A (leucine rich repeat containing 74A): STARS Score 3.67
- TIGD5 (tigger transposable element derived 5): STARS Score 3.66
- SLC25A38 (solute carrier family 25 member 38): STARS Score 3.64
- GNLY (granulysin): STARS Score 3.62
- HELLS (helicase, lymphoid specific): STARS Score 3.57
- TADA1 (transcriptional adaptor 1): STARS Score 3.53
- PATE1 (prostate and testis expressed 1): STARS Score 3.51
- DRAP1 (DR1 associated protein 1): STARS Score 3.49
- KATNB1 (katanin regulatory subunit B1): STARS Score 3.46
- IQCH (IQ motif containing H): STARS Score 3.46
- ACOT13 (acyl-CoA thioesterase 13): STARS Score 3.42
- ZDHHC19 (zDHHC palmitoyltransferase 19): STARS Score 3.41
- PDK1 (pyruvate dehydrogenase kinase 1): STARS Score 3.41
- C1QTNF7 (C1q and TNF related 7): STARS Score 3.4
- DGKD (diacylglycerol kinase delta): STARS Score 3.38
- ELOVL1 (ELOVL fatty acid elongase 1): STARS Score 3.35
- TRIM35 (tripartite motif containing 35): STARS Score 3.34
- PCIF1 (phosphorylated CTD interacting factor 1): STARS Score 3.33
- CETN1 (centrin 1): STARS Score 3.28
- MYO3A (myosin IIIA): STARS Score 3.25
- REL (REL proto-oncogene, NF-kB subunit): STARS Score 3.24
- ADAMTS19 (ADAM metallopeptidase with thrombospondin type 1 motif 19): STARS Score 3.24
- SLC6A15 (solute carrier family 6 member 15): STARS Score 3.22
- RAB13 (RAB13, member RAS oncogene family): STARS Score 3.2
- SLC48A1 (solute carrier family 48 member 1): STARS Score 3.18
- ZNF816 (zinc finger protein 816): STARS Score 3.17
- ZNF507 (zinc finger protein 507): STARS Score 3.14
- TXNL1 (thioredoxin like 1): STARS Score 3.14
- CHD9 (chromodomain helicase DNA binding protein 9): STARS Score 3.13
- DAZL (deleted in azoospermia like): STARS Score 3.11
- CX3CR1 (C-X3-C motif chemokine receptor 1): STARS Score 3.1
- GBX1 (gastrulation brain homeobox 1): STARS Score 3.09
- UBE2V2 (ubiquitin conjugating enzyme E2 V2): STARS Score 3.07
- PCDHAC1 (protocadherin alpha subfamily C, 1): STARS Score 3.07
- AKAP13 (A-kinase anchoring protein 13): STARS Score 3.06
- PNMT (phenylethanolamine N-methyltransferase): STARS Score 3.04
- DDX50 (DExD-box helicase 50): STARS Score 3.03
- TCEAL2 (transcription elongation factor A like 2): STARS Score 3.03
- PRDM13 (PR/SET domain 13): STARS Score 3.02
- NOX1 (NADPH oxidase 1): STARS Score 3.01
- HOGA1 (4-hydroxy-2-oxoglutarate aldolase 1): STARS Score 3.01
- CIBAR1 (CBY1 interacting BAR domain containing 1): STARS Score 3
- TMEM71 (transmembrane protein 71): STARS Score 3
- OR10A7 (olfactory receptor family 10 subfamily A member 7): STARS Score 2.99
- CCDC27 (coiled-coil domain containing 27): STARS Score 2.98
- SLC4A1 (solute carrier family 4 member 1 (Diego blood group)): STARS Score 2.98
- SLC23A2 (solute carrier family 23 member 2): STARS Score 2.97
- PLK2 (polo like kinase 2): STARS Score 2.96
- MAPK9 (mitogen-activated protein kinase 9): STARS Score 2.95
- LPIN3 (lipin 3): STARS Score 2.95
- CNGA1 (cyclic nucleotide gated channel subunit alpha 1): STARS Score 2.94
- SMARCD2 (SWI/SNF related BAF chromatin remodeling complex subunit D2): STARS Score 2.94
- TAGAP (T cell activation RhoGTPase activating protein): STARS Score 2.94
- HACE1 (HECT domain and ankyrin repeat containing E3 ubiquitin protein ligase 1): STARS Score 2.92
- TRIM40 (tripartite motif containing 40): STARS Score 2.9
- SPOCK3 (SPARC (osteonectin), cwcv and kazal like domains proteoglycan 3): STARS Score 2.9
- TIPRL (TOR signaling pathway regulator): STARS Score 2.89
- RB1 (RB transcriptional corepressor 1): STARS Score 2.87
- COL4A6 (collagen type IV alpha 6 chain): STARS Score 2.86
